BRD-K93725829_ERK inhibitor 11e_HT29_24.0_h_0.5_um
Homo sapiens, Harmonizome dataset LINCS L1000 CMAP Signatures of Differentially Expressed Genes for Small Molecules

Set type: small molecule perturbation
Association: gene-small molecule associations by differential expression of gene following small molecule perturbation
Measurement: gene expression by L1000 assay

Increased expression (115):
- PYCARD (PYD and CARD domain containing)
- CDH17 (cadherin 17)
- ALOX5AP (arachidonate 5-lipoxygenase activating protein)
- NREP (neuronal regeneration related protein)
- TM7SF2 (transmembrane 7 superfamily member 2)
- ZFP36L1 (ZFP36 like 1 zinc finger CCCH-type)
- PAPSS2 (3'-phosphoadenosine 5'-phosphosulfate synthase 2)
- SCNN1A (sodium channel epithelial 1 subunit alpha)
- CEACAM5 (CEA cell adhesion molecule 5)
- PIK3C2B (phosphatidylinositol-4-phosphate 3-kinase catalytic subunit type 2 beta)
- MAGED1 (MAGE family member D1)
- FGG (fibrinogen gamma chain)
- ANOS1 (anosmin 1)
- IGKV1-5 (immunoglobulin kappa variable 1-5)
- ADH1B (alcohol dehydrogenase 1B (class I), beta polypeptide)
- TFF3 (trefoil factor 3)
- SOX4 (SRY-box transcription factor 4)
- CYP4B1 (cytochrome P450 family 4 subfamily B member 1)
- SEMA3C (semaphorin 3C)
- NIPSNAP1 (nipsnap homolog 1)
- TTC39A (tetratricopeptide repeat domain 39A)
- SORL1 (sortilin related receptor 1)
- TPP1 (tripeptidyl peptidase 1)
- FOXN3 (forkhead box N3)
- ANK3 (ankyrin 3)
- HLA-DQA1 (major histocompatibility complex, class II, DQ alpha 1)
- AMACR (alpha-methylacyl-CoA racemase)
- SERPINF1 (serpin family F member 1)
- EFNA1 (ephrin A1)
- H1-0 (H1.0 linker histone)
- IGKC (immunoglobulin kappa constant)
- SELENBP1 (selenium binding protein 1)
- SCGB1A1 (secretoglobin family 1A member 1)
- LBH (LBH regulator of Wnt signaling pathway)
- DEPP1 (DEPP autophagy regulator 1)
- CDH1 (cadherin 1)
- AQP1 (aquaporin 1 (Colton blood group))
- BEX4 (brain expressed X-linked 4)
- ASS1 (argininosuccinate synthase 1)
- ARMCX1 (armadillo repeat containing X-linked 1)
- H2BC5 (H2B clustered histone 5)
- TOX3 (TOX high mobility group box family member 3)
- YPEL5 (yippee like 5)
- IGKV4-1 (immunoglobulin kappa variable 4-1)
- HBP1 (HMG-box transcription factor 1)
- SH3BGRL (SH3 domain binding glutamate rich protein like)
- TSC22D3 (TSC22 domain family member 3)
- PLPP3 (phospholipid phosphatase 3)
- SLC34A2 (solute carrier family 34 member 2)
- ANXA4 (annexin A4)
- CEACAM6 (CEA cell adhesion molecule 6)
- RPS4Y1 (ribosomal protein S4 Y-linked 1)
- NRIP1 (nuclear receptor interacting protein 1)
- 1060P11.3
- DDX3Y (DEAD-box helicase 3 Y-linked)
- LXN (latexin)
- ZFPM2 (zinc finger protein, FOG family member 2)
- NEB (nebulin)
- DECR1 (2,4-dienoyl-CoA reductase 1)
- TSPAN7 (tetraspanin 7)
- CITED2 (Cbp/p300 interacting transactivator with ED-rich tail 2)
- SLC4A4 (solute carrier family 4 member 4)
- CAMK2N1 (calcium/calmodulin dependent protein kinase II inhibitor 1)
- AGR2 (anterior gradient 2, protein disulphide isomerase family member)
- SLC25A1 (solute carrier family 25 member 1)
- CRABP2 (cellular retinoic acid binding protein 2)
- EPHX2 (epoxide hydrolase 2)
- MAF (MAF bZIP transcription factor)
- RNASE1 (ribonuclease A family member 1, pancreatic)
- JCHAIN (joining chain of multimeric IgA and IgM)
- GOLPH3L (golgi phosphoprotein 3 like)
- PRUNE2 (prune homolog 2 with BCH domain)
- CLIC5 (CLIC family member 5)
- FAM13A (family with sequence similarity 13 member A)
- EIF1AY (eukaryotic translation initiation factor 1A Y-linked)
- RAB11FIP1 (RAB11 family interacting protein 1)
- ERBB2 (erb-b2 receptor tyrosine kinase 2)
- SCGB2A1 (secretoglobin family 2A member 1)
- RGCC (regulator of cell cycle)
- ACKR3 (atypical chemokine receptor 3)
- C14orf132 (chromosome 14 open reading frame 132)
- CAT (catalase)
- CPA3 (carboxypeptidase A3)
- PSMB8 (proteasome 20S subunit beta 8)
- WDTC1 (WD and tetratricopeptide repeats 1)
- SELENOP (selenoprotein P)
- EXPH5 (exophilin 5)
- RETREG1 (reticulophagy regulator 1)
- CFB (complement factor B)
- FOXO4 (forkhead box O4)
- TNNC1 (troponin C1, slow skeletal and cardiac type)
- TRAPPC6A (trafficking protein particle complex subunit 6A)
- ERBB3 (erb-b2 receptor tyrosine kinase 3)
- SFTPB (surfactant protein B)
- RAP1GAP (RAP1 GTPase activating protein)
- UCP2 (uncoupling protein 2)
- TUBA1A (tubulin alpha 1a)
- RARRES2 (retinoic acid receptor responder 2)
- SESN1 (sestrin 1)
- PRR15L (proline rich 15 like)
- PLCB4 (phospholipase C beta 4)
- PBLD (phenazine biosynthesis like protein domain containing)
- TNNT1 (troponin T1, slow skeletal type)
- MAOA (monoamine oxidase A)
- KDM5D (lysine demethylase 5D)
- PPL (periplakin)
- IFI6 (interferon alpha inducible protein 6)
- RNASE6 (ribonuclease A family member 6)
- H2BC12L (H2B clustered histone 12 like)
- H2AC6 (H2A clustered histone 6)
- IRF9 (interferon regulatory factor 9)
- KLHDC2 (kelch domain containing 2)
- BLNK (B cell linker)
- H2BC8 (H2B clustered histone 8)
- MB (myoglobin)

Decreased expression (110):
BAG2, AKAP12, SPRY2, SYNM, NIBAN1, TIPIN, PHLDA2, BOP1, SRM, GRPEL1, GCH1, DUSP6, RRP8, PRR7, SPRR3, NOP56, DHRS2, BCAT1, CTPS1, FOSL1, AREG, PBK, CDC25A, ITGB5, NXT1,
FKBP11, DIMT1, DUSP7, UPP1, MYC, MXRA7, TNFRSF10B, EIF4EBP1, AIM2, PTGS2, PCDH9, PLK1, FAM216A, HBEGF, MAP1B, CDH2, DDX39A, APOBEC3G, ANP32E, HOMER1, AGPAT5, HSPD1, ME2, PNO1, CD320,
POLR3G, PHLDA1, MCM10, SMC1A, FABP5, TFPI2, NOP16, CBFB, TM4SF1, BLMH, GAL, NME1, LGALS1, COTL1, YRDC, DPH2, SLC35F2, CCDC86, PITRM1, STEAP1, PPIF, PFKFB3, CENPA, CTNNAL1, DDX21,
UBE2S, HSPA14, IRAK1, ESR1, RRP15, CSRP2, PLAUR, JMJD6, IL13RA2, RGS2, SHCBP1, S100P, DKK1, SACS, FASTKD5, STOM, LRP8, RRS1, ODC1, CXCL8, PRNP, PFKP, DDX10, INPP1, IER3,
SLC16A3, SERPINE2, DUSP4, LRRFIP1, ELK3, CHSY1, FLNA, TRA2B, PITPNC1, NOLC1
